Gene set: USP44
Species: Homo sapiens
Database: Harmonizome dataset CM4AI KOLF21J CRISPRi Gene Perturbation Atlas
Description: ubiquitin specific peptidase 44. Modification of cellular proteins by ubiquitin is an essential regulatory mechanism controlled by the coordinated action of multiple ubiquitin-conjugating and deubiquitinating enzymes. USP44 belongs to a large family of cysteine proteases that function as deubiquitinating enzymes (Quesada et al., 2004 [PubMed 14715245]).[supplied by OMIM, Mar 2008] (NCBI Entrez Gene Database, 84101)
Set type: gene perturbation
Association: gene-gene perturbation associations by differential expression of gene A following perturbation of gene B
Measurement: gene expression by RNA-seq

Increased expression (279):
PRSS22, SELE, CSDC2, TMEM229A, RAG2, DAPL1, CTSS, CD300LF, RELN, OR2B6, RAB44, PCDHB13, NHLH1, TEX101, CSF3R, ALPK2, KCNC2, MYLK4, CFI, GOLGA8R, GP1BA, SLC46A3, MRLN, TNFSF4, TCP11L2,
GPR12, SPHK1, GPRASP3, CPHXL2, GALR3, TMEM176B, ADGRE1, TNFSF10, GPR21, ADAD2, RNF44, TCHH, PNMA5, UNC13C, CD1C, PLIN1, CRB1, SPINK1, ASB10, C11orf86, SLC37A2, MPL, LYZL6, CPLX3, HLA-DPA1,
MYL4, FAM181B, ABCA4, IL18R1, ARSH, ALDH8A1, RNASE9, B3GNT6, CRYGC, FAM221B, GADL1, F7, TMEM71, LCN12, FAM216B, CRH, F2, S100A1, PNOC, GNRH2, SETSIP, BTBD16, FAM240A, ERVW-1, CCER2,
PNLIPRP1, ADGRG7, CYP2C9, LOC124906892, BDKRB1, DOK7, FCMR, KHDC1L, ABCA9, MISP3, H3-5, CPNE8-AS1, CIMIP3, PNMA8C, GREP1, EZHIP, PPP1R2C, ODAPH, MPIG6B, CCDC190, CALHM5, NIBAN3, PRDM6, ACE2, WSCD2,
KLHL31, SECTM1, ACTL10, OR2A5, C1orf216, SCARA5, NRN1, OVGP1, CCDC116, CLEC12A, AMBN, TMEM236, FRK, UTS2, SBSN, CELA2A, MS4A13, MIP, MIA, PDE1B, NHLRC4, SIM2, NPIPB9, ADAMTS9, CYBB,
CYSLTR1, SMIM23, LCN8, FAM177B, PAGE4, IRGM, RANBP3L, MUCL1, MUC13, MS4A8, QNG1, CRYBB2, BMX, PCDHGB2, KCNK7, ARHGAP20, RNF112, EDN2, RGSL1, CTAGE15, EFCAB9, CCDC27, P2RX2, P2RX3, SLC38A8,
CYP2D6, NYX, ADAP1, TSPAN19, FAIM2, CNR2, TTC24, CCDC170, SLC36A3, NT5C1B, SIGLEC15, KLK15, KLK7, LRRC19, UTS2R, CFAP126, PRR35, CTXN2, ITGB7, GLB1L2, SMIM11, ITGAX, TRIM29, NNMT, ACKR3,
MMP10, CD80, CARD6, PAGE2B, FUT5, MLC1, TMEM86A, TECRL, CD8B, AMDHD1, A1CF, PRAP1, TICAM1, ZNF648, MROH2A, HRG, OR5A1, RDH16, CD226, TMEM156, BATF2, RIPK2, STYK1, WIPF1, CISH,
ECT2L, LRP2BP, SH3RF2, RUNDC1, C22orf23, HPGD, LMTK2, CTIF, GLYR1, RIOX2, MRPL32, CEP104, FSIP1, PIK3C2A, NUP160, CREB3L4, DDTL, PCSK2, AQP4, LAT, CPLX1, SLC26A7, MANSC4, CALHM2, TLL1,
FTL, KDM4B, FSD1, SMPD2, TP53BP1, RCAN3, TTLL4, NOD2, KLK6, RPS5, ACLY, RASGRP2, SERTAD3, ADAM29, SACK1E, ATN1, TMEM272, IFT57, IPPK, AMPH, DRAXIN, HNRNPA1L3, HS3ST2, FAM167B, PDE8A,
ZNF280D, SEMA3F, MEGF10, AKAP7, ZCCHC8, KCTD20, MKNK1, DNAJB5, TCN2, RAPGEF5, MACROH2A2, TADA2B, RBM26, FUNDC2, AGPAT3, PTPN13, KLRD1, ATMIN, BCAP31, SLC75A1, COL12A1, ATP4A, VPS11, MTHFD2, TAF4,
ZKSCAN4, CRYGD, PTBP2, DPAGT1

Decreased expression (136):
C2CD4C, SCARF1, CYP3A5, ZFP3, MYO1H, NOXO1, SLC22A14, FPR1, IL11RA, TBC1D28, CLEC7A, MYO7A, FOXA2, SERPINE1, TNFSF15, OR10A2, LMO2, PAX6, SPDYE2B, AHSP, SIAE, OR52A1, ADRA1A, DDX60L, KLF9,
ADRB1, CCDC9B, ACP7, PIRT, TC2N, LAIR1, RBM44, DUSP13B, C6orf58, ACSM1, CXCR2, S100A14, SMIM47, HBQ1, DNASE1L1, VPS4B, A2M, NUFIP1, KAZN, FUBP1, ACRV1, DNAAF19, NME8, BCO2, KCNJ8,
GRID1, HOGA1, STUM, NKAIN4, ZNF480, KCNAB2, SETD1B, RAD50, SEC11C, KCNH8, CAPN13, CAPG, GLP1R, CDH15, ZSCAN22, BLACAT1, PDLIM1, CTNNA1, GDPGP1, RUNDC3A, CPLANE1, SLC16A3, ARFGEF3, AZIN1, DEDD2,
PPARGC1A, ZEB1, SLITRK4, ZNF462, LRP10, FSCN3, BGLAP, CPM, CCAR1, TOMM40L, ATRX, CYBA, LYG1, SPTLC3, CHL1, RYR1, ETV3, SERPINB9, PRMT5, NSD3, TIMM17B, RANBP17, TRAPPC10, BUB1B-PAK6, CLDN20,
TRIM69, PARD6B, GOLGA4, ACVR1C, FAM117B, TTLL3, H3C10, DUSP7, GAS6, SH2D3C, ZDHHC1, IRF3, DPP6, SLC2A11, NDUFS4, NUTF2, DSCAM, VPS41, ITM2C, WRNIP1, MANEAL, EIF4E, SLC16A4, MAP2K5, NOP58,
SMC5, KRR1, ZNF860, CCNY, SYTL1, SEC14L2, ELK3, WTAP, VRK1, RNPEP, ADD1
